Gene set: CPC015 MCF7 24H-selamectin-10.0
Species: Homo sapiens
Database: Enrichr library LINCS L1000 Chem Pert
Set type: genes differentially expressed after treatment with a drug or compound
Resource: https://clue.io/

Up-regulated or higher (174):
ACP1, ACTL6B, ADAM11, ADAMTS7, ADCY2, ADCYAP1, ADH5, AGO2, AKIRIN2-AS1, AKR1C2, AKT1, ALDH7A1, ALG12, AMACR, AMDHD2, ANP32A, AP2S1, APBB2, APC, APEH, APOO, ARHGAP19, ARHGAP22, ARHGAP33, ARHGAP35,
ARHGEF3, ARID4B, ARID5B, ASMTL, ASRGL1, ATN1, ATP11B, BATF, BBLN, BCAT2, BCL2L14, BHLHE40, BIRC2, C11orf71, C5, CACNA1D, CACNA1I, CACNA2D2, CALU, CAPN10, CARMIL1, CAV2, CBLL1, CCDC144A, CCDC30,
CCL25, CCR9, CD40, CDC40, CDHR1, CDKN2D, CEP104, CEP76, CEP83, CFH, CFP, CHST5, CNTN1, COL8A2, COQ8A, CORIN, COX16, CPD, CPSF6, CRCP, CRISP1, CROCC, CRTC3, CRY2, CTRB2,
CYB5A, CYLD, CYP2J2, CYP2R1, CYP2W1, DAPK1, DCAF10, DDX18, DNAJB4, DNMT3L, DSG2, DTL, DTNA, EI24, EN1, EPN2, EPOR, ERLIN1, ESR1, ETV2, FAIM, FAM13B, FGL1, FOXC2, FOXRED2,
FSCN1, FUBP1, GABRB3, GAR1, GCAT, GDI2, GREM2, GRID2, GRM5, HAVCR1, HCRTR2, HDAC1, HDGFL3, HEMK1, HIGD1B, HIGD2A, HLA-C, HNF4G, HNRNPH2, HOMER2, HSD17B11, IGF1R, IL15, ITGB1, JPT2,
KAT7, KHDRBS3, LAP3, MAGEB2, MAIP1, MAP3K7, MAU2, MPIG6B, NOSIP, NPM1, NRP2, OSGIN1, PCM1, PKP3, PLCE1, PLS1, PNP, POLE2, PPARG, PRCP, PRKAG2, PROS1, PRY, PTK2B, PTPN21,
PWP1, RAD50, REEP5, RPA2, RTCB, SIGLEC8, SLC27A3, SMC1A, SMNDC1, SNCA, SPICE1, SSBP2, SYNGR3, TAF1A, TBC1D1, TIMM8A, TRIM13, UBQLN2, USP14, VWA7, ZNF132, ZNF324, ZNF821, ZWINT

Down-regulated or lower (113):
ABHD2, ACOX1, ACTA1, ACTB, ADAM3A, ADAM5, ADCK2, ADGRE3, ADRB2, ALAD, ALDH9A1, ALDOA, AMD1, AMH, ANKRA2, ANO10, ANXA3, APP, ARHGAP35, ARL1, ASB8, ASGR2, ASNS, ASTN1, B4GALT7,
BCAR3, BCL6, BMP1, C8A, CACNG1, CACNG2, CADM4, CALR, CAPN3, CCDC33, CCT5, CDC16, CDC25A, CDH18, CDHR5, CES3, CHI3L1, CLEC1B, CLSTN1, CLTC, CLTCL1, CMA1, CNOT4, COPB2, COX5B,
COX6A1, CRYBB1, CYP2C9, CYP51A1, DBN1, DCAKD, DDOST, DDR1, DDX5, DEGS1, DKC1, DLX4, DNAJC1, DUSP3, EED, FERMT2, FLAD1, FLJ11292, FOLH1, FXYD3, GABPA, GAS7, GFI1B, GML, GPR88,
GPRC5B, GPX7, GSTK1, GUCY1A2, H2AC4, H2AC6, HLA-DMA, IGFBP3, IKBKE, ILF2, JMJD6, KIF14, KIFBP, LAGE3, LAMA3, LINC01565, MAP4K4, NOP14-AS1, NQO1, OXCT1, PAFAH1B3, PHGDH, PRUNE1, PTPN21, PTPRC,
RETREG1, RRS1, SACK1E, SATB1, ST3GAL5, STAT5B, TEDC2, TGFBR2, TIMM17B, TOR1A, TRAM2, ZDHHC6, ZMYM2
